CPC018 PHH 24H-isorotenone-10.0
Homo sapiens, Enrichr library LINCS L1000 Chem Pert

Set type: genes differentially expressed after treatment with a drug or compound
Resource: https://clue.io/

Up-regulated or higher (59):
- ZSCAN12 (zinc finger and SCAN domain containing 12)
- GRM4 (glutamate metabotropic receptor 4)
- MYLK (myosin light chain kinase)
- MBNL1 (muscleblind like splicing regulator 1)
- OLFML2B (olfactomedin like 2B)
- PTPRC (protein tyrosine phosphatase receptor type C)
- DAZAP2 (DAZ associated protein 2)
- ZNHIT6 (zinc finger HIT-type containing 6)
- RBMS1 (RNA binding motif single stranded interacting protein 1)
- ABHD5 (abhydrolase domain containing 5, lysophosphatidic acid acyltransferase)
- ZNF839 (zinc finger protein 839)
- ZNHIT1 (zinc finger HIT-type containing 1)
- ZNF783 (zinc finger protein 783)
- TCF3 (transcription factor 3)
- CDK16 (cyclin dependent kinase 16)
- MFNG (MFNG O-fucosylpeptide 3-beta-N-acetylglucosaminyltransferase)
- APBB2 (amyloid beta precursor protein binding family B member 2)
- ZYX (zyxin)
- SEC61A2 (SEC61 translocon subunit alpha 2)
- ITGA5 (integrin subunit alpha 5)
- ITGA6 (integrin subunit alpha 6)
- SNTB2 (syntrophin beta 2)
- CHPF2 (chondroitin polymerizing factor 2)
- EID1 (EP300 interacting inhibitor of differentiation 1)
- KLF3-AS1 (KLF3 antisense RNA 1)
- BAD (BCL2 associated agonist of cell death)
- ZNRF4 (zinc and ring finger 4)
- DNAJC9 (DnaJ heat shock protein family (Hsp40) member C9)
- SCYL3 (SCY1 like pseudokinase 3)
- AFF1 (ALF transcription elongation factor 1)
- RGS9 (regulator of G protein signaling 9)
- ELAVL1 (ELAV like RNA binding protein 1)
- SYTL2 (synaptotagmin like 2)
- ITGB4 (integrin subunit beta 4)
- FGA (fibrinogen alpha chain)
- BCL10 (BCL10 immune signaling adaptor)
- BCR (BCR activator of RhoGEF and GTPase)
- HUS1 (HUS1 checkpoint clamp component)
- CCDC22 (CCC complex scaffolding subunit CCDC22)
- ZNF79 (zinc finger protein 79)
- EIF2S1 (eukaryotic translation initiation factor 2 subunit alpha)
- HLA-DRA (major histocompatibility complex, class II, DR alpha)
- LDLRAP1 (low density lipoprotein receptor adaptor protein 1)
- SNX6 (sorting nexin 6)
- GABRR2 (gamma-aminobutyric acid type A receptor subunit rho2)
- APOOL (apolipoprotein O like)
- CDC42 (cell division cycle 42)
- ATP6V0C (ATPase H+ transporting V0 subunit c)
- CCND1 (cyclin D1)
- ZPBP (zona pellucida binding protein)
- ZRSR2 (zinc finger CCCH-type, RNA binding motif and serine/arginine rich 2)
- ACTR5 (actin related protein 5)
- ZNF93 (zinc finger protein 93)
- MLNR (motilin receptor)
- PGRMC1 (progesterone receptor membrane component 1)
- ARID4A (AT-rich interaction domain 4A)
- IGHA1 (immunoglobulin heavy constant alpha 1)
- FZD9 (frizzled class receptor 9)
- ZNHIT2 (zinc finger HIT-type containing 2)

Down-regulated or lower (119):
- ABCA5 (ATP binding cassette subfamily A member 5)
- ABCA6 (ATP binding cassette subfamily A member 6)
- ABHD2 (abhydrolase domain containing 2, acylglycerol lipase)
- ACO2 (aconitase 2)
- ACP1 (acid phosphatase 1)
- ADAMTS8 (ADAM metallopeptidase with thrombospondin type 1 motif 8)
- AGPAT4 (1-acylglycerol-3-phosphate O-acyltransferase 4)
- AKAP9 (A-kinase anchoring protein 9)
- AKR1C3 (aldo-keto reductase family 1 member C3)
- AKTIP (AKT interacting protein)
- ALDH9A1 (aldehyde dehydrogenase 9 family member A1)
- ALDOA (aldolase, fructose-bisphosphate A)
- ALOX5AP (arachidonate 5-lipoxygenase activating protein)
- ANKRD12 (ankyrin repeat domain 12)
- APBB2 (amyloid beta precursor protein binding family B member 2)
- ARF6 (ARF GTPase 6)
- ARPC4 (actin related protein 2/3 complex subunit 4)
- ASCL1 (achaete-scute family bHLH transcription factor 1)
- ATP2A2 (ATPase sarcoplasmic/endoplasmic reticulum Ca2+ transporting 2)
- ATP2B3 (ATPase plasma membrane Ca2+ transporting 3)
- ATP6V0A2 (ATPase H+ transporting V0 subunit a2)
- B3GNT3 (UDP-GlcNAc:betaGal beta-1,3-N-acetylglucosaminyltransferase 3)
- BDH1 (3-hydroxybutyrate dehydrogenase 1)
- BID (BH3 interacting domain death agonist)
- BMAL1 (basic helix-loop-helix ARNT like 1)
- BNC2 (basonuclin zinc finger protein 2)
- BPIFA1 (BPI fold containing family A member 1)
- C14orf93 (chromosome 14 open reading frame 93)
- CACNB1 (calcium voltage-gated channel auxiliary subunit beta 1)
- CACYBP (calcyclin binding protein)
- CASKIN2 (CASK interacting protein 2)
- CASP2 (caspase 2)
- CCDC33 (coiled-coil domain containing 33)
- CCDC40 (coiled-coil domain 40 molecular ruler complex subunit)
- CCL18 (C-C motif chemokine ligand 18)
- CCL5 (C-C motif chemokine ligand 5)
- CD163 (CD163 molecule)
- CD33 (CD33 molecule)
- CD81 (CD81 molecule)
- CDHR1 (cadherin related family member 1)
- CDK1 (cyclin dependent kinase 1)
- CDK16 (cyclin dependent kinase 16)
- CLEC1B (C-type lectin domain family 1 member B)
- CLN3 (CLN3 lysosomal/endosomal transmembrane protein, battenin)
- CLPP (caseinolytic mitochondrial matrix peptidase proteolytic subunit)
- COMT (catechol-O-methyltransferase)
- COQ8A (coenzyme Q8A)
- CRB1 (crumbs cell polarity complex component 1)
- CREBBP (CREB binding lysine acetyltransferase)
- CTAGE11P (CTAGE family member 11, pseudogene)
- CUL9 (cullin 9)
- CYP4B1 (cytochrome P450 family 4 subfamily B member 1)
- DAG1 (dystroglycan 1)
- DCK (deoxycytidine kinase)
- DNASE2 (deoxyribonuclease 2, lysosomal)
- DPYSL4 (dihydropyrimidinase like 4)
- DUSP4 (dual specificity phosphatase 4)
- EI24 (EI24 autophagy associated transmembrane protein)
- ELAVL4 (ELAV like RNA binding protein 4)
- EMX1 (empty spiracles homeobox 1)
- EP300 (EP300 lysine acetyltransferase)
- EPB41L1 (erythrocyte membrane protein band 4.1 like 1)
- EPRS1 (glutamyl-prolyl-tRNA synthetase 1)
- ERAP1 (endoplasmic reticulum aminopeptidase 1)
- ERGIC3 (ERGIC and golgi 3)
- ETV5 (ETS variant transcription factor 5)
- FAM184A (family with sequence similarity 184 member A)
- FBLN1 (fibulin 1)
- FBXL6 (F-box and leucine rich repeat protein 6)
- FLAD1 (flavin adenine dinucleotide synthetase 1)
- FOSL1 (FOS like 1, AP-1 transcription factor subunit)
- FYN (FYN proto-oncogene, Src family tyrosine kinase)
- GBE1 (1,4-alpha-glucan branching enzyme 1)
- GFAP (glial fibrillary acidic protein)
- GFI1 (growth factor independent 1 transcriptional repressor)
- GNA11 (G protein subunit alpha 11)
- GNG5 (G protein subunit gamma 5)
- GRN (granulin precursor)
- HLA-DOA (major histocompatibility complex, class II, DO alpha)
- HNRNPH2 (heterogeneous nuclear ribonucleoprotein H2)
- HOXA10 (homeobox A10)
- IFT81 (intraflagellar transport 81)
- IGF2R (insulin like growth factor 2 receptor)
- INVS (inversin)
- KIR3DX1 (killer cell immunoglobulin like receptor, three Ig domains X1 (pseudogene))
- LDLR (low density lipoprotein receptor)
- LINC00588 (long independently transcribed non-coding RNA 588)
- MBNL2 (muscleblind like splicing regulator 2)
- METRN (meteorin, glial cell differentiation regulator)
- MISP (mitotic spindle positioning)
- NALF2 (NALCN channel auxiliary factor 2)
- NFIB (nuclear factor I B)
- NFIL3 (nuclear factor, interleukin 3 regulated)
- NGRN (neugrin, neurite outgrowth associated)
- NOL3 (nucleolar protein 3)
- NPC1 (NPC intracellular cholesterol transporter 1)
- NPEPL1 (aminopeptidase like 1)
- NTRK2 (neurotrophic receptor tyrosine kinase 2)
- NUCB2 (nucleobindin 2)
- OGFOD2 (2-oxoglutarate and iron dependent oxygenase domain containing 2)
- PIK3C2B (phosphatidylinositol-4-phosphate 3-kinase catalytic subunit type 2 beta)
- PIN1 (peptidylprolyl cis/trans isomerase, NIMA-interacting 1)
- PLS1 (plastin 1)
- PLSCR1 (phospholipid scramblase 1)
- POP4 (POP4 ribonuclease P/MRP subunit)
- PSMD2 (proteasome 26S subunit ubiquitin receptor, non-ATPase 2)
- RASA1 (RAS p21 protein activator 1)
- RASGRF1 (Ras protein specific guanine nucleotide releasing factor 1)
- REEP4 (receptor accessory protein 4)
- RNF34 (ring finger protein 34)
- RPAP1 (RNA polymerase II associated protein 1)
- RTN2 (reticulon 2)
- SGCB (sarcoglycan beta)
- SKIC2 (SKI2 subunit of superkiller complex)
- TBP (TATA-box binding protein)
- TP53 (tumor protein p53)
- TRAPPC11 (trafficking protein particle complex subunit 11)
- USP14 (ubiquitin specific peptidase 14)
- ZDHHC6 (zDHHC palmitoyltransferase 6)
